# CRCGN017_MCF10A.TP53.M_24H:N13

Organism: Homo sapiens
Source: Harmonizome dataset Carcinogenome Chemical Perturbation Carcinogenicity Signatures
Set type: small molecule perturbation
Association: gene-small molecule perturbation associations by differential expression of gene following small molecule perturbation
Measurement: gene expression by L1000 assay

phenacetin 98.44 um perturbation at 24 h in MCF10A.TP53.M (Carcinogenome)

Increased expression (22):
RPL39L, CHMP6, VAV3, ABCC5, ARID5B, SLC25A13, AGR2, SRC, PSME2, TIMP2, DNAJB2, ABL1, GSTZ1, MMP1, ARID4B, ADAT1, PIH1D1, TBX2, SPIN2B, NAT9, PTPN20, NUP153

Decreased expression (15):
- GOLT1B (golgi transport 1B)
- RNF167 (ring finger protein 167)
- PPP2R5E (protein phosphatase 2 regulatory subunit B'epsilon)
- RECQL (RecQ like helicase)
- TP53BP2 (tumor protein p53 binding protein 2)
- ANKRD10 (ankyrin repeat domain 10)
- CAB39 (calcium binding protein 39)
- MTERF3 (mitochondrial transcription termination factor 3)
- SPAG7 (sperm associated antigen 7)
- SCRG1 (stimulator of chondrogenesis 1)
- KDELR1 (KDEL endoplasmic reticulum protein retention receptor 1)
- GRN (granulin precursor)
- B4GALT5 (beta-1,4-galactosyltransferase 5)
- LYPLA1 (lysophospholipase 1)
- STAT1 (signal transducer and activator of transcription 1)
